Organism: Homo sapiens
Source: Harmonizome dataset LINCS L1000 CMAP Signatures of Differentially Expressed Genes for Small Molecules
Set type: small molecule perturbation
Association: gene-small molecule associations by differential expression of gene following small molecule perturbation
Measurement: gene expression by L1000 assay

Increased expression (40):
SPRY1, RGCC, SHB, RNASE6, EPN2, TPD52, A2M, CD74, RGS1, SPON2, 1060P11.3, KRT23, DNAJA3, HLA-DQA1, BLNK, LUM, SLC38A2, LY6E, COL3A1, TPD52L1, KRT8, MAP3K5, TNNT1, ZNF91, TSPAN12,
TENT4A, PTN, FUT1, TRIB3, SLC38A1, IPO13, CLIC3, PCSK1, MLPH, MAP7, CHAC1, DCN, IRF9, CPE, NIT1

Decreased expression (35):
ADI1, CAB39, CHPT1, CXCL1, CXCL8, CYP1B1, DAPK1, EIF5A, EMP1, FAM171A1, FOLR1, G3BP1, GABRP, GPX7, HOXC6, KLF2, KLHL21, LYPLA1, NFKBIA, PEBP1, PTMA, RPS4Y1, SACS, SET, SFRP1,
SLC25A37, SLC39A14, SORBS3, SRSF6, STOM, TGFBR2, THBS1, TNFAIP2, TNIP1, UGCG

Gene list: BRD-A86792397_-666_HA1E_6.0_h_10.0_um
